Organism: Homo sapiens
Source: Enrichr library Aging Perturbations from GEO
Set type: genes differentially expressed between older and younger samples
Resource: http://www.ncbi.nlm.nih.gov/geo/

Up-regulated or higher (238):
MIR22HG, SETP4, RPL24, KRT18, ARPC1B, DSTN, CDIPT, CDK2AP1, HTRA1, EEF2, NEXN, SCRG1, RPS23, HERPUD1, AXL, RAP1B, MYL12A, XPOT, LUM, TGFBR1, AMIGO2, SPARC, MYADM, TOP2B, C12orf75,
GOLPH3, RPL30, NAP1L1, NORAD, RAB12, TP53I3, DYNLL1, TOMM20, RPS13, FBN1, B2M, PABPC3, TGFB1I1, LAPTM4A, CAP1, TMA7, WSB2, SET, PTTG1IP, INHBA, EIF3F, RPL36, RPL27, NSA2, COL1A2,
PABPC1, ZCRB1, TMEM14C, EIF4A1, HOXC6, ABI3BP, ITGAV, PPIB, H4C3, PLS3, MORF4L1, ID2, FKBP10, COMP, EGR2, DDX21, BLOC1S5, ERH, TNFRSF12A, RAB13, GBE1, MRPL33, SERINC1, ARFGAP3, IGFBP6,
COL11A1, LAMTOR1, CCN2, SERPINE2, KTN1, SOX4, JTB, ANKRD1, CHSY1, RPL7, RPLP0P6, RPS20, WNT5A, CYP1B1, EFR3A, IGFBP3, CBX3, LDHA, SRP9, CRNDE, CRIM1, MALAT1, MRC2, RPL5, NARS1,
ANXA2P2, RNF11, CAPZA1, C1orf198, GJA1, FST, CTSZ, TPT1, RPS27A, ITGBL1, DARS1, TCEAL9, DDX5, CAV1, RTN4, CTNNB1, YWHAG, MYO1C, TSPYL1, TMSB4X, MT-CO2, LOC728825, LBH, TPM2, EEF1A1P9,
POSTN, DDIT4, ENAH, GNG11, GINM1, COL4A1, FAT1, MT1X, APP, GREM1, SARAF, BNIP3L, TMEM200A, IRF2BPL, SCUBE3, SRGN, PLOD2, ANXA5, COX7A2L, HINT1, TENM2, RPS8, RPS26, NEK7, VGLL3,
FOXC1, FAU, GNG10, ZNF281, CCN1, FRMD6, DSP, HMGN2, MARCKS, PTX3, DLST, RRAGA, P4HA1, HIF1A, BMI1, ASNS, PTMA, DACT1, THBS1, IGFBP7, PPA1, BNIP3, RPS3A, RPS18, TUBB6,
NPTN, DPYSL2, EEF1A1, COMMD6, COL15A1, LIMA1, IARS1, PSMA4, DPM1, FTH1P5, RPS27L, NUAK1, EIF3E, PXDN, PSAT1, MIR1244-3, PRDX4, ACTG1, TOMM7, EIF3L, RFLNB, PALLD, RPS25, H3P6, ERRFI1,
COL5A2, MTHFD2, MYL6, EPS8, COL3A1, NCKAP1, FKBP9, COL6A3, TPM1, ENPP2, NUPR1, FNDC1, ATP6V1G1, EDIL3, WDR82, AMOTL2, RPL15, RPS4X, PDCD10, RPL6, THBS2, YWHAB, RSL24D1, NUTF2, BTG1,
ATF4, ARPC3, MT1H, MKNK2, GARS1, TMEM123, FGF7, RCN1, NTN4, SPOCK1, SNHG29, OSTC, ATP5MK

Down-regulated or lower (362):
SUMO3, TMEM258, PPP4C, GAS6, UQCR10, PRAF2, COX7A2, UBC, ARL6IP5, LXN, HSP90AB1, EPHX1, SNRPB, POLR2L, STAT1, SLC25A6, HACD3, CXCL6, ARF1, GDI1, DNAJB4, CLIC4, ATP6V1F, IFI44L, EIF4H,
PSME1, RPS3, POLR2E, SRP54, KIF5B, RPL23A, HLA-G, PSAP, GSTP1, MT-ND2, CD164, EEF1G, RPL12, CPNE1, ILK, FOLR1, RPL35, TXNIP, RAB34, UGCG, STEAP1, NONO, DAB2, C12orf57, PSMD2,
RNH1, COXFA4, IFITM2, NDUFA1, PKM, ATP6V0C, IFI27, LOX, MX1, COX8A, LOC100505937, SEC31B, DCAF6, B4GALT1, KRTAP1-5, RPS5, PLPP3, ATP5F1B, MT-ATP6, BEX1, TFPI2, SEM1, MYDGF, CCND1, BEX3,
DDOST, BSG, CERS2, GNAS, MXRA8, RPS15, RPL34, VOPP1, GAPDH, BZW1, IFNGR2, ACTN4, IL6, AKR1C2, SURF4, RPS2, LOC100507328, AKR1B1, MT-CO1, AKR1C3, GPI, CYTOR, CCL2, CSNK2B, LGALS3BP,
PHB2, LOXL1, HSPB1, ADD3, HLA-J, HSPB7, RHOA, CAPZB, KRTAP1-1, FKBP11, LGALS1, ACADVL, RPL13AP6, METRNL, SLC25A5, SEPTIN2, LTBP2, NUCB1, RPL26, SERPINB2, FTH1, P4HB, ITGA11, AEBP1, SERINC3,
SDF4, VAMP3, NEAT1, SMIM3, UQCRC1, DCTN3, RPL32, ADIRF, EHD2, COL4A2, OS9, TRMT112, GPAA1, PSMB5, SRP14, ARL6IP1, ATP5PD, TRIM28, RHOB, ATP5PF, RPL8, LOC100288985, AP2S1, HEXB, CST3,
MMP3, CD59, LOXL2, PFN2, TALDO1, IFIT3, ENO1, MFAP2, PSME2, RGMB, RPL36AL, EIF3CL, SLC25A3, TUBB4B, RPL18, ISCU, PCDHGA12, CLMP, PALM2AKAP2, ATP5MF, CYB5R3, HLA-C, EEF1D, RPL18AP3, CD63,
FAP, NNMT, DDR2, TAGLN, HLA-F, BST1, PEA15, ADAMTS1, CEMIP, DCN, BGN, LUZP6, TUBA1C, RBX1, PDIA5, HSPA8, CUL4B, STIP1, PLD3, NDUFS2, COL6A2, HLA-B, SH3BGRL3, PLAT, RABAC1,
SEC61A1, ELN, MMP2, RPS29, ZDHHC20, UQCRH, NREP, PSMB3, MYL9, RCN3, CLSTN1, TM4SF1, PRDX1, SF3B6, HNRNPA1, EMP3, ATP6AP1, H3-3B, BASP1, FKBP1A, CXCL8, PLAU, MAGED1, AP2M1, MLF2,
FLNA, GSTO1, AK1, SULF1, CD81, PPP1CA, NBPF14, SHISA5, FXYD5, HAPLN1, TRAPPC1, IER3, RPS14P3, RPL3, SERPINE1, DRAP1, IFITM3, LAPTM4B, PLIN2, FHL2, BST2, DDX39B, SERPINH1, CCN5, NFKBIA,
PTTG1, GFPT2, TSPO, NME1-NME2, SLC14A1, DYNLT1, THY1, SOD1, ECM1, HEG1, LY6E, CLIC1, PLP2, GTF2IP1, CCDC80, RTL8C, GDI2, TUBB, RPL23, ATP5MJ, TGM2, TNFAIP6, NIBAN2, PRKCSH, NACA4P,
RPL13, COPZ1, COLEC12, ACTB, TMEM214, NT5E, COX7A1, CD99, YIF1A, LDHB, MT2A, GALNT2, CUTA, SRPRA, NOL12, ARCN1, FSCN1, UBE2L6, KCNK2, CRIP2, CAPNS1, AMZ2, ITM2B, ECI2, TAGLN2,
TPM4, RPL36A, VPS28, UBA1, CLDN11, APPL2, RPN2, CFL1, ADM, MYH9, S100A11, VAT1, TUBA1B, F3, IRF9, IGFBP4, BANF1, NELFE, SELENOW, GNB1, PKIG, TMEM158, HLA-A, GANAB, IFIT1,
KDELR1, NOTCH2NLA, SERPING1, VIM, RNASEK, PPIA, DEK, WBP1L, S100A16, C1S, VCAN, ISG15, GLO1, ITGA5, CITED2, SELENOM, CHI3L1, MT-ND4, CXCL1, MAP1B, RACK1, PFN1, ADAR, TMEM50A, C1R,
TRIM22, ATP2B4, COL1A1, ATP6V1B2, CALU, ABL1, GLRX, IFITM1, HPCAL1, SRP68, ZYX, PRRX1

Set: Human mesenchymal stem cells (from bone marrow) 42 years vs 79 years GSE35955 aging:293
Study: GSE35955
